# CHD8

Organism: Homo sapiens
Source: CM4AI KOLF21J CRISPRi Gene Perturbation Atlas, Harmonizome

Up-regulated genes (239):
ABCC11, ABCC2, ACSM4, ADAMTS15, ADH6, ADRB2, ADTRP, AGR2, AKR1C3, ALDH1A1, ALDH3B2, ALOXE3, AMER2, ANGPTL5, ANKRD45, APBB1IP, APOH, ARSH, ASB15, ASIC3, ATF7IP2, ATOH1, AVPR1A, AZGP1, BTBD16,
C19orf67, C7orf33, C8orf74, CALR3, CAPN9, CARD16, CCDC70, CD14, CD276, CD300LG, CD5L, CD70, CFAP206, CLCF1, CLEC16A, CLPS, CMTM2, COA4, COPS6, COX6A2, CPHXL, CPLANE2, CPLX4, CPN2, CRH,
CRIP1, CRISP2, CRTAP, CRYAA, CSF2RB, CTAGE4, DCLK2, DDX4, DDX42, DEFB109B, DLC1, DPM3, DYSF, EGFL8, ELAVL1, ELAVL4, EMILIN1, EPOR, ERVW-1, ETFB, F2, F5, FAM167B, FAM228A, FITM1,
FPR2, FRK, GABRR1, GALNT15, GALP, GALR2, GBX2, GCSAM, GDNF, GJB1, GJD4, GLRA3, GNRHR, GPR83, GSTT2, HAO2, HEATR9, HHEX, HMGB4, HNF4A, HPSE2, HYCC1, IDO2, IFNL4, IGFBP3,
IGFL2, IGIP, IL1A, IL31RA, IL7R, INSM1, ITGB7, JAKMIP1, JSRP1, KCNJ8, KCTD17, KLRF1, LACC1, LIPK, LMX1A, LOC102724877, LRRC43, LTF, LY6H, MAMLD1, MAP3K13, MBD3, MGAT4D, MIA, MINAR2,
MINDY4B, MLNR, MRLN, MS4A14, MS4A4E, MS4A6E, MUCL1, MYADML2, MYDGF, NAA16, NAA40, NAP1L5, NDST3, NIM1K, NLRP10, NLRP14, NLRP8, NPC1L1, NPR3, NR5A1, NUMBL, NUPR1, OR10A4, OR4D9, OR52H1,
OR52P1, OR5A1, OR9Q1, ORM1, P2RX1, P2RX3, PASK, PAX9, PCDHGB2, PDCD1LG2, PDRG1, PHOSPHO2, PHOX2A, PIP4K2A, PITX2, PLAAT2, POFUT3, PPARD, PRICKLE4, PRKAR2A, PRRC2B, PRSS57, PSMA8, PSTPIP1, PTGS2,
QARS1, RAD54L, RASGRF1, RCVRN, RGR, RHEX, RRAS, S100G, SBSN, SCFD2, SCGB1A1, SDR16C5, SEPTIN12, SEPTIN14, SETMAR, SH3GL1, SIGLEC11, SIGLECL1, SLAMF1, SLC22A25, SLC25A52, SLC26A6, SLC35G5, SLC46A3, SLC51B,
SLC6A4, SMIM35, SPAG6, SREK1IP1, SSTR1, STAC, SULT1A2, TAGLN2, TBX15, TCF23, TDRD6, TEX13C, TEX26, TEX36, TM4SF20, TMC5, TMCO2, TMEM63B, TPBGL, TRIM72, TSGA13, UBAC1, UBE2U, UGT2B7, UTS2R,
VAV1, VCX, VSTM1, VSX2, VWA3B, WDR86, WDR87, WNT9B, ZCCHC7, ZNF354A, ZNF503, ZNF534, ZSCAN4, ZWILCH
